CPC006 A375 24H-rho kinase inhibitor iii [rockout]-10.0
Homo sapiens, Enrichr library LINCS L1000 Chem Pert

Set type: genes differentially expressed after treatment with a drug or compound
Resource: https://clue.io/

Up-regulated or higher (38):
KCNJ5 TBC1D1 ABR ITGA8 ALOX5AP ANKRD12 MISP PCM1 APOOL DENND2D CD81 ALMS1 WASHC3 IMPG1 KRT5 ACOX1 NRSN2 ADH5 ARHGAP33 PSORS1C2 CD8B NRTN MTCL1 PYY ATP6V0E1
ARHGAP12 PGGT1B MAPRE3 RPAIN EP300 AKAP13 IQSEC3 CLN3 NABP1 AFF1 ITGA2 NRXN3 DUSP7

Down-regulated or lower (16):
- APPBP2 (amyloid beta precursor protein binding protein 2)
- CHRNA4 (cholinergic receptor nicotinic alpha 4 subunit)
- BCLAF1 (BCL2 associated transcription factor 1)
- KCNJ5 (potassium inwardly rectifying channel subfamily J member 5)
- PIGB (phosphatidylinositol glycan anchor biosynthesis class B)
- GM2A (ganglioside GM2 activator)
- CEP57 (centrosomal protein 57)
- CAT (catalase)
- CCHCR1 (coiled-coil alpha-helical rod protein 1)
- ASPH (aspartate beta-hydroxylase)
- ATP4B (ATPase H+/K+ transporting subunit beta)
- COQ8A (coenzyme Q8A)
- PTPN1 (protein tyrosine phosphatase non-receptor type 1)
- CRISP1 (cysteine rich secretory protein 1)
- BBX (BBX high mobility group box domain containing)
- AKT1 (AKT serine/threonine kinase 1)
